GSE120370 0 V 6 THROMBIN MOUSE
Mus musculus, Enrichr library RummaGEO DrugPerturbations 2025

Study: GSE120370
Set type: genes differentially expressed after treatment with a drug or compound
Resource: https://rummageo.com/

Up-regulated or higher (991):
Alg13, Klhdc2, Calm2, Kirrel3, Mccc2, Polr2b, S100a6, Heatr5a, Gpatch11, Irak1, Tpk1, Epm2aip1, Syap1, Hsf4, Dynlt3, Parp3, Dlat, Arhgef16, Ankrd13a, Map3k13, Mapk6, EIF2S3, Gipc2, Celf2, Yes1,
Rab5b, Twsg1, Cadm1, Kcnn3, Tfcp2l1, Ptprd, Lyst, Anxa3, Cidec, Fzd3, Adgra3, Herc3, Fam169a, Ddah1, Washc5, Glb1, Maoa, Mbtps2, Plcxd2, Palld, Plce1, Pdha1, Manea, Fgfbp1, Plin3,
Prkaa2, Lsp1, Ikbkg, Mcts1, Nudt12, Rbbp7, Fancb, Prss35, Slc10a2, Dock6, Homer2, Ankrd37, Eogt, Ezr, Glo1, Cdh23, Haghl, Galnt15, Dmxl2, Paqr5, Tamm41, Tpd52l2, Pgap4, Atp6v0e2, Soat1,
Ttll10, Ncald, Nsmce3, Herpud2, B3galnt1, Slc16a13, Ppp1r26, Inpp5j, Styk1, Cys1, Itpr2, Huwe1, Chp1, Tbc1d2, Ano10, Dbf4, Rap2c, Pou6f1, Zfp182, Zmat1, Zfp318, Atxn10, Rbak, Efna1, Sugp2,
Zfp775, Fbxo24, Slc4a4, Map7d2, Tmem266, Nsdhl, Fkbp5, Mrpl51, Slc48a1, Khdc4, Apool, Nudt3, Asah1, Zdhhc9, Slc25a40, Mcm6, Pdk3, Fam171a1, Cfb, ZNF483, Cdc25a, Slc12a1, Syt16, Gpr162, Dgkq,
Capza2, Ctsd, Gab2, Enpep, Cfi, Stag2, Cers5, Abcb10, Pard6g, Cyp2s1, Vbp1, Ryk, Nadk2, Pwwp3b, Tchh, Maob, Fbxo4, Il5ra, Ptprr, Pttg1, Mpc1, Sgk3, Ulk2, Spryd3, Zbtb47,
Acsl3, Ddx6, Tm4sf1, Eps8l1, Dsc2, Smarca1, Rhoa, Olfml2b, Sh3tc1, Ash2l, Gjb4, Fndc4, Ptp4a1, Tmem135, Suv39h1, Efcab3, Lamp2, Dis3l, Gpr137b, Klhdc4, Hmgn3, Thsd7a, Snx9, BOD1L1, Slc25a14,
Cep43, Nav1, Pxylp1, Plat, Ift140, Cables1, Ivl, Snx25, Amot, Ibtk, N4bp2, Myo9a, Atp2c1, Apob, Ca12, Syt8, Ocrl, Ube2i, Serpina7, Flywch1, Bend4, Ccdc136, Klhl23, Ankib1, Rassf2,
Fsd1l, Ido1, Nipal1, Paqr9, Ids, Taf1, Cc2d2a, Suox, Stxbp5, Xiap, Spsb4, Eif3f, Lpin2, Cdc5l, Ripor2, Fgd3, Pik3cb, Gmfg, Slc35f5, Foxo4, Tcp11l1, Pcnx4, Pdxp, Cdh6, Eml4,
Myo5a, Ubqln2, Dennd5a, Adgrf5, Glmn, Dnajb1, Cask, Gsr, Rbm3, Tfdp1, Igsf6, Myo5c, Mphosph6, Mospd2, Hccs, Rbmx2, Tex2, Slc1a3, Erc2, Abca5, Rab31, Yipf4, Id2, Nabp1, Aacs,
Fam50a, Prkar2a, Il17re, Astn2, Cep57, Sin3b, Gnb1, Dab2, Ei24, Sms, Trim24, Gpm6b, Gramd2a, Prps1, Coprs, Ctps2, Ilrun, Ocln, Mtmr1, Calu, Ckap5, Rnf157, Mtus1, Vps29, Mri1,
Psmd10, Tmem65, Morc4, Nqo1, Lsm8, Psmd7, Ankrd6, Chic1, Mto1, Memo1, Srgap3, Fkbp4, Hebp1, Trim39, Efemp1, Tubb3, Sema3e, Fus, Dennd1c, Kcnh2, Fbln2, Plekha3, Idh2, Tacc1, Zfp185,
Mre11a, Kif26b, R3hdml, Samhd1, Entpd2, Ldaf1, Ube2d1, Hkdc1, Tpm4, Ptpn9, Sephs2, Zfp422, Arfgef3, Krt7, Blm, Ifit2, Tmod3, Cdr2, Brca2, Trappc2, Golim4, Adgrg2, Tmf1, Mospd1, Scnn1b,
Slc9a7, Kcnu1, Anxa10, Sema6b, Cgnl1, Mreg, Fmr1, Hspb1, Myo6, Ell2, Tnik, Cyp2r1, Eif3l, Kdm6a, C1rl, Nell2, Unc13d, Srrm2, Tpm1, S100a16, Mpdz, Ido2, Cfdp1, Tmem156, Rnf8,
Klhl32, Prps2, Hmgxb4, Pdgfb, Sem1, Gpkow, Spaca7, Cops3, Proc, Pgrmc1, Ccne2, Hdgfl2, St8sia6, Srd5a3, Chml, Supt3, Ttc27, Ctsc, Crot, Cbx3, C1galt1, Ap1ar, Rnaseh2a, Map6, Cox4i1,
Aifm1, Ncoa7, Nptxr, Plcl2, Rem2, Slc38a3, Msh2, Pde6b, Mmut, Pebp1, Cdc7, Ezh2, Rdh10, Btbd3, Ly6e, Serinc1, Arhgef9, Mettl9, Susd1, Plcd1, Rai2, Shank2, Smarcd3, Msn, Ghrl,
Omd, Atp6v1c1, Golga4, Gucy1a2, Mest, Eri1, Tafazzin, Kank1, Rimkla, Smg1, Tmed2, Slc4a9, Tpd52l1, Neurl1a, Tmem271rt, Cnep1r1, Phyhd1, Gabbr1, Cldn18, Uchl1, Smim30, Fhod3, Dennd5b, Ybx1, Bmp2k,
Notch3, Scoc, Slc41a2, Tspan2, Ttc9, Immt, Ago4, Shroom2, Itgb1, Ddit4l, Ttc36, Cwc15, Map3k9, Ift46, Atl2, Ebf4, Pals2, Tmod2, Spg21, Rab11fip5, Ufsp2, Thsd4, Med14, Lrrc1, Tnrc18,
Tspoap1, Pja1, Fam76b, Cfap144, Lsm6, Mefv, Sspn, Arcn1, Dock8, Rfk, Usp9x, Ssr3, Trappc4, Shh, Prdx5, Klhl7, Ism1, Abcd3, Jak2, Elovl4, Exoc6b, Pank1, Dixdc1, Vps35, Syngr1,
Gpr173, Prkx, Slc9a6, Psmd1, Bmal2, Kcnab1, Fam120b, Sfxn5, Ptpn11, Palmd, Gm2a, Nsmce4a, Bard1, Psma1, Spp1, Rad54l2, Adam23, Rnf128, Tmem117, Cmas, Abcb7, Klhl8, Mamld1, Slc22a4, Hmgcll1,
Col4a6, Fez2, Serpinh1, Anapc4, Sack1f, Fzd4, Aqp5, Adgrb2, Arpin, Tmem184c, Steep1, Rnf6, Acsl4, Ly75, Chn2, Atp6ap2, Mid1ip1, Birc6, Pfn2, Vps26b, Pls1, Plin4, Arfip1, Slc35b4, Maged2,
Irx5, Cdhr2, Trim68, Zfyve16, Rps15a, Gcnt3, Gfra1, Ccdc9b, Cct7, Slc33a1, Htra1, Hacd3, Adipor2, Pdk1, Ppm1j, Tigit, Tmem63b, Exosc8, Hdac9, Gab1, Sqor, Uqcrc2, Sumf1, Cul4a, Fam98a,
Tspan7, Lamp1, Ctsl, Mvb12b, Frmd5, Abcf1, Unc13c, Crb3, Atg4a, Rasgef1a, Anks4b, Idua, Hsd17b4, Tmem165, Cyb5b, Tm4sf4, Ramac, Rlim, Tmem106b, Pbdc1, Sgms2, Fhdc1, Bnip3, Pim1, Sim2,
Tgfbr2, Psmd14, Atp11a, Fundc1, Fem1b, Ddhd2, Arhgef5, Mia3, Sema4a, Fzr1, Rps4x, Nrg4, Snx7, Tff1, Ccni, Sytl5, Syce2, Tceal9, Cd53, Cyld, Dzip1l, Jpt2, Asic1, Ntn4, Sh3bgrl,
Zfp512, Suclg2, Slamf9, Prune2, Optn, Tlr5, Efna5, Cav1, Nol4, Tcim, Bcar3, Nono, Adamts18, Nptn, Nsmce1, Lpl, Atp6ap1, Rbp4, Cacng7, Me1, Mtmr7, Flna, Far1, Sccpdh, Prxl2a,
Cacna1a, Prepl, Slc25a5, Usp12, Rundc3b, Hpgd, Hap1, Srxn1, Large1, Cecr2, WASHC2C, Cryz, Prdx4, Tmem86a, Vsig1, Ogt, Msh6, Cmtm4, D5Ertd579e, Ca2, Kif1a, Fkbp9, Lynx1, Gpr39, Cav2,
Msantd4, Cttnbp2nl, Depdc7, Glt1d1, Ugdh, Gnpda2, Ssbp2, St13, Slc17a5, Mad2l1, Prkag2, C1galt1c1, Egln1, Mphosph9, Limd1, Afm, Fbxl5, Ppp2r3a, Exoc1, Fgd1, Tbc1d4, Pgm1, Lsm2, Ndufc2, Marchf4,
Cracr2a, Hcn2, Tmem102, Epas1, Neo1, Rab9, Stt3a, Cd68, Glud1, Pamr1, Gyg1, Mgat3, Fn1, Lgalsl, Fgfr2, Rec114, Mpzl3, Sdc3, Inpp5f, Sec23ip, Mtmr2, Chrnb1, Fam220a, Slc16a2, Klf15,
Rheb, Igsf23, Me2, Ctf1, Mmp24, Tipin, Dnah14, Add3, Las1l, Tnfaip8, Clk3, Gbe1, Usp28, Dnajc13, Srpra, Avl9, Fkbp1a, Srsf3, Tmtc1, Dlg3, Xk, Ikzf2, Bdnf, Nt5e, Tmeff1,
Usp47, Arhgef28, Degs1, Azgp1, Hgsnat, Angptl4, Rp2, Capn2, Klhl2, Pllp, Mmgt1, Alg5, Ddx17, Slc7a8, Amdhd1, Smim7, Gck, Ccn1, Zfand2a, Prdm16, Afap1, Ncapd3, Cdk16, Ide, Baalc,
Cldn2, Tmem150c, Atp1b3, Psmd4, Sugct, Ltk, Gusb, Htatsf1, Kif5c, Rbpms2, Arhgap10, Dusp9, Selenop, Parvb, Lifr, Tnfrsf21, Igsf5, Loxl1, Tsku, Mtpn, Etfa, Arb2a, Kdelr3, Oxsr1, Rnf115,
Map2k1, Slain1, Cthrc1, Senp1, Gjd3, Rbl2, Gimd1, Gabre, Mpzl2, Snx14, Tmem163, Vps4a, Rcn2, Mpv17l, Anapc15, Nipal2, Dennd2c, Ankrd1, Naa10, Gtf2h5, Msl3, Tspan3, Bsn, Acan, Topbp1,
Mmd, Lgals1, Elovl5, Dync1i2, Slc26a1, Snx2, Npnt, Csgalnact2, Ppp1r9a, Sbf2, Psma4, Slc72a1, Chmp3, Hnrnph2, Tmem41b, Gimap8, Prom1, Slc40a1, Dcun1d1, Foxj2, Sacm1l, Map4k3, Pafah1b2, Epha4, Sel1l3,
Ccl17, Rp9, Nrk, Eif3b, Slc7a3, CNTNAP5, Diaph2, Lap3, Rpia, Zfp57, Sv2c, Cyp51, Zdhhc3, Cd24a, Rras2, Pfkfb3, Ube2a, Aldh2, Tm2d1, Mtm1, Pcolce2, Pdzd11, Mob1a, Nsd2, Gfod2,
Mpnd, Dpy30, Rapgef5, Rasgrp3, Mras, Ppm1b, Cyb5a, Cenpc1, Hspb6, Rragd, Slc16a11, Gnl3l, Arl4c, Map4, Gba1, Gc, Lrtm2, Marcks, Faxc, Add2, Dclk2, Rgn, Tab1, Hycc1, Col6a2, Hibadh,
Twf1, Slit3, Nmt2, Gtsf1, Aff2, Abhd13, Fcgrt, Afp, Acbd5, Msln, Itpripl2, Gprasp1, Ankrd29, Rab6b, Amer1, Akr1b1, Adcyap1, Slc16a10, Fgfr1, Alpl, Vstm5, Cpn1, Rhebl1, Rsu1, Arpc5,
Ltbp1, Nmnat2, Rnf123, Rhobtb3, Ywhah, Cmtm6, Ap1s2, Cdkl5, Zwilch, Eno2, Glod5, Uso1, Xrn1, Cdhr5, Mkln1, Dars2, Rora, Ldhd, Dapk1, Bpnt1, Ugcg, Ilf2, Rnf10, Hprt1, Angpt2,
Copb2, Cct5, Gpa33, Copb1, Acot9, Dnajb4, Cbs, Tcp1, Stk38l, Aga, Atrx, Gclm, Slc25a45, Gla, Fam3c, Med17, Sulf1, Rab11a, Slc6a8, Phka1, Nexmif, Lclat1, Phka2, Tspyl2, Pla1a,
Rab12, Scamp5, Nedd4, Rabgef1, Fam149a, Arhgap29, Sytl2, Pygl, Itfg1, Ap2a2, Clcc1, Ptk2, Osr2, Fras1, Smc1a, Dut, Nkx2-3, Dipk1a, Frat2, Mapkapk3, Tubb4a, Apex2, Ppp2r2d, Eda, Shisa4,
Igsf10, Shtn1, Cmc1, Ttbk2, Ptprm, Cul4b, LOC728743, Glrx3, Meis2, Etnk1, Gca, Bst1, Tspan11, Abhd12, Arhgap40

Down-regulated or lower (863):
Aak1, Aass, Abca1, Abcc5, Abcc8, Abcg2, Abhd2, Abl2, Ablim1, Abr, Abtb2, Ace, Acin1, Acox1, Acrbp, Acsl1, Acvr1b, Adam17, Adamts12, Adamts15, Adamts7, Adamts9, Adcy9, Adgrg6, Adgrl2,
Adra1b, Adra2a, Aebp1, Agbl2, Ager, Aggf1, Ahcyl2, Ahr, Ahsg, Aim2, Airim, Ak3, Akap13, Alcam, Aldh1a3, Aldh6a1, Alg2, Alg9, Alpk1, Alyref, Ampd1, Amz2, Angptl2, Ank2, Ankfy1,
Ankrd28, Anxa6, Aox1, Ap5m1, Apbb3, Apela, Apip, Aplp2, Apmap, Apoa1, App, Appl2, Arap3, Arhgap18, Arhgap33, Arhgef3, Arid5a, Arl16, Arl4a, Arl6, Arrb1, Arrb2, Arsi, Asb1, Aspa,
Aspscr1, Asxl1, Atg12, Atg14, Atp1a1, Atp1b1, Atp2a3, Atp2b4, Atp5pf, Atp5po, Atp8a1, Atp9a, Atxn1, B4galnt1, B4galnt3, B4galt1, B4galt4, Bace2, Baiap2, Baiap2l1, Baz2a, Baz2b, Bbs1, Bche, Bcl2l11,
Bfar, Bicc1, Blmh, Bmp1, Bmper, Bpifb6, Brd3, Brd8, Brip1, Brwd1, Btbd6, Btg2, Bzw2, Ca13, Cacna1h, Carhsp1, Cblb, Cbr1, Cbx8, Ccdc125, Ccdc138, Ccdc163, Ccdc191, Ccdc28a, Ccdc39,
Ccdc57, Ccdc88c, Ccnl2, Ccnt2, Ccser2, Cd14, Cd38, Cd44, Cd47, Cd82, Cdadc1, Cdcp1, Cdh17, Cdh2, Cdh5, Cdip1, Cdk12, Cdk14, Cdk19, Cdk6, Cep19, Cep20, Cep68, Cers6, Cfap141,
Cfap410, Cflar, Chchd5, Chdh, Chst1, Chst15, Chsy3, Cidea, Clic4, Clic6, Clk1, Clmn, Clybl, Cnksr3, Cnnm2, Col11a2, Col12a1, Col20a1, Col4a5, Col8a1, Colgalt1, Coq6, Cp, Cpe, Cplx2,
Cpne8, Cpsf7, Cpt1c, Creb3l1, Crebbp, Crkl, Cry2, Cryzl1, Csf1, Csf2, Csf3, Csnk1d, Csrp1, Ctnnd1, Ctsh, Ctso, Ctsz, Cwc25, Cx3cl1, Cxadr, Cxcl12, Cxcl16, Cyb561, Cyb5d1, Cybc1,
Cybrd1, Cyp1b1, Cyp27a1, Dcaf8, Dcp1a, Dennd11, Dennd1b, Dennd2a, Dennd6a, Deptor, Dgcr2, Dgka, Dhrs3, Dhtkd1, Diaph1, Diras2, Dkk3, Dlg4, Dnajc10, Dnajc27, Dnajc28, Dnal1, Dnase1, Dnmbp, Dnmt3a,
Dock4, Dock9, Dpy19l1, Dpy19l3, Dpysl3, Dram1, Dsel, Dsg2, Dspp, Dtx1, Dtx3l, Dtx4, Duox2, Duoxa2, Dus1l, Dusp18, Ecd, Ece1, Eef2kmt, Ehf, Lbp, Elapor1, Elf3, Elk4, Elp3,
Enc1, Engase, Eno3, Enpp1, Enpp2, Epb41, Epb41l2, Epb41l4a, Epha7, Epn2, Drc3, Erich2, Ermp1, Esyt2, Etfb, Etv1, Etv5, Etv6, Fads6, Faf2, Fam114a2, Fam13a, Fam151b, Fam168b, Fam3d,
Fbxl20, Fbxo32, Fermt1, Fetub, Ffar4, Fgd6, Fgf1, Flcn, Flrt3, Flt1, Flt4, Fmnl2, Fnbp1, Frmd4b, Fst, Fuca2, Fut8, Fxyd5, Fzd5, G3bp1, Gaa, Ganab, Garre1, Gbf1, Gcnt2,
Gde1, Gdpd5, Gfra2, Gfra4, Ggact, Ggct, Ggcx, Gja1, Glp2r, Glt8d1, Glyr1, Gmds, Gnai1, Gon7, Gpr153, Gpr176, Gprc5b, Grhl3, Grip1, Gsap, Gsdmd, Gsk3b, Gtf3c5, Gxylt2, Hbs1l,
Hdac1, Heca, Heg1, Helz2, Hexb, Hexd, Hhat, Hhex, Hid1, Hif1an, Hif3a, Hlcs, Hmbox1, Hmgcs2, Hnf4g, Cpd, Hp1bp3, Hps5, Hpse, Hr, Hs2st1, Hspa13, Hspa2, Iffo2, IFI27L2,
Ifi35, Ifih1, Ifnar1, Ifnar2, Ifngr2, Ift172, Ift38, Ift56, Ift80, Igf2bp1, Igf2bp2, Igf2bp3, Igfbp2, Igfbp5, Il10rb, Il1r1, Il1rap, Il22ra1, Il33, Il34, Il6st, Ino80d, Inpp1, Inpp4b, Invs,
Ipo5, Iqck, Irag2, Irak2, Irak3, Irf8, Irf9, Irs1, Islr2, Itgb4, Itgb5, Itgb8, Itih5, Itm2b, Itprid2, Jade1, Jade2, Jup, Kat6b, Kcnab2, Kcnh1, Kcnj11, Kcnn4, Kdm5b, KHDC3L,
KIAA0040, Kidins220, Kif21a, Kitl, Klf7, Klhdc7a, Klhl24, Knop1, Krtcap3, Kyat1, Kyat3, Lama4, Lamb1, Lamc2, Lancl3, Lbhd1, Lcn2, Lcor, Lgals3bp, Limd2, Litaf, Lix1l, Lman2l, Lmln, Lpar1,
Lpar6, Lrig1, Lrig3, Lrp1, Lsg1, Ltbp3, Ltn1, Lurap1l, Ly9, Lyn, Lyrm7, Mab21l3, Maco1, Mafg, Malt1, Maml2, Man1a, Man1c1, Man2a1, Map2, Map3k1, Map3k15, Mapk1, Mapk12, Marveld3,
Mbnl1, Mbnl2, Mboat2, Mbtd1, Mcf2l, Med1, Medag, Megf10, Megf6, Meox2, Mettl14, Mfap3, Mfsd6, Mgat4a, Mgat5, Mknk1, Mkrn3, Mks1, Mob3c, Mpzl1, Mrpl38, Mrps5, Mrtfb, Msi1, Msrb2,
Mturn, Muc4, Muc5b, Mxra8, Mybphl, Mycn, Mylip, Narf, Nav3, Nbas, Nbr1, Ncbp2, Nckap5, Ncmap, Ncoa3, Ndrg2, Ndrg3, Nectin3, Nedd4l, Nedd9, Nek9, Nemp1, Neurl3, Nf1, Nfib,
Nfkb1, Nfkbiz, Nhsl1, Nid1, Nod1, Nol4l, Nostrin, Noxa1, Npy4r, Nqo2, Nr1i2, Nr2f1, Nrep, Nrip1, Nrip2, Nsd1, Nsmaf, Nt5c2, Nudt16l1, Ogfod3, Ophn1, Oplah, Orai2, Otop3, Otud7b,
Pabpc5, Padi1, Pakap, Pag1, Papss2, Parp12, Parp14, Parp4, Parp9, Pax9, Pcdh1, Pcdh9, Pck2, Pcyt1b, Pdcd4, Pde3b, Pde4b, Pde6a, Pdxdc1, Pdxk, Peli1, Penk, Per2, Pfkp, Pgap3,
Pgc, Phf23, Pik3ap1, Pik3c2b, Pilra, Pim2, Pip4p2, Pirt, Pitpnm3, Pkdcc, Pkhd1l1, Pak1, Pkp2, Pla2g7, Plcb1, Plekha4, Plk2, Pmaip1, Pmm2, Pnpla7, Pnrc1, Pofut1, Pogk, Polr3gl, Pou2f2,
Pou6f1, Ppargc1a, Ppargc1b, Ppfibp2, Ppic, Ppm1f, Ppp1r12b, Ppp1r1b, Ppp1r3b, Ppp1r3c, Ppp1r7, Ppp4r4, Ppt1, Prdm11, Prkar1a, Prkca, Prokr1, Proser2, Prr5l, Prss12, Prss23, Cap1, Psd, Ptgs1, Ptprj,
Ptrh2, Qng1, Qsox2, Qtgal, Rab27a, Rab2b, Rab38, Rabl3, Ralgps2, Ranbp6, Rap1gap2, Rap2a, Rarb, Rasal1, Rasef, Rasgrf1, Rbfox2, Rbm4, Rbm43, Rbp1, Rcan1, Rcbtb1, Rdh5, Rdm1, Reck,
Rere, Retreg1, Retreg3, Rfc4, Rffl, Rfx3, Rgs14, Rgs17, Rgs2, Rgs4, Rhoj, Rigi, Rin2, Ripply3, Rnf152, Rnf213, Rnf24, Rptor, Rtkn, Rtl6, Rtp4, S100b, Saal1, Sack1g, Sall2,
Sap18, Sav1, Scara5, Scml2, Scn5a, Scrn1, Sdcbp, Sec11c, Sec14l1, Sel1l, Sema3c, Sema4c, Sema4g, Septin9, Serinc5, Serpina10, Serpinb12, Sertad2, Sertad4, Setd7, Aig1, Sf3a1, Sfi1, Sfxn1, Sgpp2,
Sh2d6, Sh3kbp1, Shf, Shfl, Shisa2, Sik3, Sil1, Slc12a2, Slc12a6, Slc16a6, Slc17a9, Slc19a1, Slc20a1, Slc22a23, Gda, Slc26a2, Slc27a1, SLC35E2B, Slc38a9, Slc39a9, Slc43a3, Slc44a3, Slc66a2, Slc9a9, Slco2a1,
Slco3a1, Slco4a1, Slmap, Smap2, Smg7, Smoc1, Smpd4, Smurf2, Son, Sorcs2, Sorl1, Sort1, Sox12, Sox9, Spata22, Spats2l, Spef1, Spidr, Spink4, Spint2, Spns2, Spred2, Srl, Srp68, Ssbp3,
St3gal3, St6gal1, St6galnac2, St6galnac4, Stard13, Stard9, Stat1, Stat3, Steap4, Stk24, Stox2, Stra6, Susd6, Syne1, Synj2, Synm, Synrg, Syt13, Tanc1, Tap2, Tbccd1, Tbkbp1, Tcf7, Tcf7l2, Tcp11l2,
Tenm1, Tenm4, Tfg, Tgds, Tgfbr3, Tgfbr3l, Tgfbrap1, Tgm2, Thbs3, Timp2, Tlcd2, Tln2, Tlr1, Tlr2, Tlr3, Tlr4, Tm9sf2, Tmc4, Tmc7, Tmem106a, Tmem128, Tmem144, Tmem176a, Tmem178, Tmem181a,
Tmem216, Tmem260, Tmem39a, Tmem44, Tmem67, Tmprss2, Tmtc2, Tmtc3, Tmx2, Tnfaip2, Tnfrsf1b, Tnfsf13, Tnfsf4, Tnip1, Tnnt2, Tnrc6c, Tns2, Tpcn1, Tpd52, Traf3ip2, Trh, Trib2, Trim14, Trim55, Trp53bp1,
Trpa1, Tspan12, Tspan13, Tspyl1, Ttc3, Ttc4, Ttll3, Tuba8, Tulp2, Txndc12, Txndc16, Txnip, Ubac2, Ube2l3, Ubn1, Uggt1, Unc13a, Unc5a, Usf3, Usp22, Usp25, Usp43, Usp46, Usp49, Vangl2,
Vdac2, Vdr, Vegfc, Wasf1, Wdpcp, Wdr12, Wdr25, Wdr31, Wdr35, Wipi1, Wls, Wnk4, Xaf1, Xkr6, Xpr1, Xtbd1, Ybey, Yeats2, Yod1, Ypel1, Ypel4, Zc3h12a, Zc3h7a, Zc3hav1, Zcchc24,
Zdbf2, Zfhx4, Zfp239, Zfp346, Zfp41, Zfp618, Zfp672, Zhx1, Zkscan6, Zmynd15, ZNF23, Znrf2, Sp2
